Organism: Rattus norvegicus
Source: Enrichr library TG GATES 2020
Set type: genes differentially expressed in rat or human cells and tissues after a compound
Resource: https://toxico.nibiohn.go.jp/english/

Genes (67):
- Abcb1a (ATP binding cassette subfamily B member 1A)
- Abcc2 (ATP binding cassette subfamily C member 2)
- Abcc3 (ATP binding cassette subfamily C member 3)
- Acyp2 (acylphosphatase 2)
- Ak4 (adenylate kinase 4)
- Aldh1b1 (aldehyde dehydrogenase 1 family, member B1)
- App (amyloid beta precursor protein)
- Arsb (arylsulfatase B)
- C14h5orf52 (similar to human chromosome 5 open reading frame 52)
- Ccnd1 (cyclin D1)
- Cela1 (chymotrypsin like elastase 1)
- Cirbp (cold inducible RNA binding protein)
- Cldn10 (claudin 10)
- Crot (carnitine O-octanoyltransferase)
- Cryab (crystallin, alpha B)
- Cyfip2 (cytoplasmic FMR1 interacting protein 2)
- Ddc (dopa decarboxylase)
- Decr1 (2,4-dienoyl-CoA reductase 1)
- Elovl6 (ELOVL fatty acid elongase 6)
- Ethe1 (ETHE1, persulfide dioxygenase)
- Fabp2 (fatty acid binding protein 2)
- Gnmt (glycine N-methyltransferase)
- Gpt (glutamic--pyruvic transaminase)
- Gstp3 (glutathione S-transferase pi 3)
- H1f0 (H1.0 linker histone)
- Hadhb (hydroxyacyl-CoA dehydrogenase trifunctional multienzyme complex subunit beta)
- Hdhd3 (haloacid dehalogenase-like hydrolase domain containing 3)
- Hnrnpu (heterogeneous nuclear ribonucleoprotein U)
- Hsdl2 (hydroxysteroid dehydrogenase like 2)
- Hspa1a (heat shock protein family A (Hsp70) member 1A)
- Ifitm3 (interferon induced transmembrane protein 3)
- Insig2 (insulin induced gene 2)
- Jam2 (junctional adhesion molecule 2)
- Krt6c (keratin 6c)
- Lgsn (lengsin, lens protein with glutamine synthetase domain)
- Lig4 (DNA ligase 4)
- LOC100912602
- LOC134484068 (testis-specific gene A8 protein-like)
- Lox (lysyl oxidase)
- Ltbp4 (latent transforming growth factor beta binding protein 4)
- Me1 (malic enzyme 1)
- Mfhas1 (multifunctional ROCO family signaling regulator 1)
- Mpped1 (metallophosphoesterase domain containing 1)
- Nim1k (NIM1 serine/threonine protein kinase)
- Nipal2 (NIPA-like domain containing 2)
- Nr1i3 (nuclear receptor subfamily 1, group I, member 3)
- Plaat3 (phospholipase A and acyltransferase 3)
- Plekho1 (pleckstrin homology domain containing O1)
- Prdm5 (PR/SET domain 5)
- Pspc1 (paraspeckle component 1)
- Ptprr (protein tyrosine phosphatase, receptor type, R)
- Rbm39 (RNA binding motif protein 39)
- Rbp1 (retinol binding protein 1)
- RPS4L
- RT1-Ba (RT1 class II, locus Ba)
- Sephs2 (selenophosphate synthetase 2)
- Siglecf (sialic acid binding Ig-like lectin F)
- Slc13a4 (solute carrier family 13 member 4)
- Slc22a8 (solute carrier family 22 member 8)
- Slc6a6 (solute carrier family 6 member 6)
- Srd5a1 (steroid 5 alpha-reductase 1)
- Sult2a6 (sulfotransferase family 2A, dehydroepiandrosterone (DHEA)-preferring, member 6)
- Taf3 (TATA-box binding protein associated factor 3)
- Tk1 (thymidine kinase 1)
- Tusc3 (tumor suppressor candidate 3)
- Ugt2b1 (UDP glucuronosyltransferase 2 family, polypeptide B1)
- Zfp292 (zinc finger protein 292)

Gene list: 28d GF
